SLC1A3
Homo sapiens, CM4AI KOLF21J CRISPRi Gene Perturbation Atlas, Harmonizome

Up-regulated genes (231):
IRF8, TMPRSS3, WNT16, TRIM60, SFTPB, FAM240A, CSF1R, IL37, ZNF765, FXYD3, PLEK2, TMEM221, MRPS6, QPCTL, ZAR1, MCUB, FZD1, DPP10, AK1, SYCE3, ENPP6, CENPM, STOML3, MANF, GFAP,
COLEC10, TMEM147, STING1, KY, PLEKHG7, NRN1, SPATA46, CYB5A, CEP15, DDC, MYPN, KCNK12, PTH2, C20orf144, RAB41, COPZ2, CDK16, PROP1, ADH1A, NYX, C14orf119, WSB1, FAM167B, ALG10B, TBXA2R,
CLEC4D, LRG1, SLC25A41, ARL14EP, CLDN22, CRYBB3, GRIN1, NANOS1, ORMDL1, ERAS, UQCRB, ZNF98, TM4SF20, MOGS, ABCC9, ZC3H11D, CHRNB4, RTBDN, SPRR2B, RIN2, MAB21L3, UTS2, H2AZ1, CRYGB, CCN6,
MUCL3, GPR22, ZPLD1, H4C15, GRIPAP1, IL11RA, SPX, SLCO2B1, C17orf113, CD34, CDH17, WDR49, HNF4A, RSRC2, SMIM34, ITIH2, EIF4EBP2, LGALS2, CYP4F22, NEK2, MEIKIN, OR10A6, SIGLEC7, DMRTC1, SLC35A3,
TTC36, PRMT7, FRK, RFC4, TBCA, PANX3, SKOR2, KRTAP5-11, FER1L5, PCDHGA12, MAGED4B, ANGPTL8, CGRRF1, BAHCC1, SMIM5, EBLN1, OPRL1, GJD2, IGFBP5, CFAP99, PABPN1L, MRLN, P2RY8, CLEC1A, RGS4,
C2CD4B, ASGR2, SYT5, RSPH6A, LPA, ARHGAP15, AGTR1, NT5C1B, TCHH, TREML2, CLEC14A, DGCR6, SPMIP1, PTGDS, SLC22A7, PISD, PRDM7, GPRC5D, TBC1D28, OVCH1, IZUMO3, DDX53, ANKRD11, PTHLH, TERF1,
ACKR5, PTP4A1, CIST1, RGPD6, XPNPEP2, CHRNB3, CFD, ZNG1C, GREP1, DSG3, TRIM67, HOXD1, WWTR1, CFAP300, ULBP1, VWA3A, UBL5, RGS9BP, TF, FKBP1C, BMP5, CH25H, RPL36AL, OR2A7, MIS18A,
CHCHD5, HSPB6, SAYSD1, CFAP47, LY6G6D, TRPC5OS, ADH6, CHRNG, THPO, RPEL1, RHNO1, ADIPOR2, FOLH1, TMEM230, FOLR2, PFDN5, VWC2L, C1QTNF7, SIGLEC9, SLC22A9, SOSTDC1, NOMO2, KTN1, CXCL13, NPIPB8,
PTPRH, GIP, RPL5, SIX2, RIMBP2, FPR1, GRM6, KL, IFIT2, ABCC11, E2F3, STKLD1, ECSCR, COXFA4, CORO2B, DGUOK, CDKN2B, UBA7, RPS12, CABP5, FIGLA, GPRC6A, PRXL2B, SEPTIN12, CD6,
ADAM2, TPPP2, MT1F, ZAR1L, AVP, IL36R
